Gene set: GPR107 knockdown 96h A549
Species: Homo sapiens
Database: Enrichr library L1000 Kinase and GPCR Perturbations
Set type: genes differentially expressed after knockdown, knockout, mutation or overexpression of the named gene
Resource: https://clue.io/

Up-regulated or higher (300):
MLXIPL, BET1, RCN2, HLA-DRB4, KLHL29, AP3S2, EIF2AK1, NR5A1, ZNF770, ANXA2P3, TBC1D9B, ABCD2, OR2H2, MGAT4C, CNOT8, CCDC88C, INHA, DDX52, AACS, TIPARP, ARID4A, TM4SF20, FASN, ST8SIA5, MYT1,
NDUFAF1, DUX4L8, CTAGE9, KCNAB2, ALOX15, ZNF484, TNRC6B, KIF1C, FPR2, IL18R1, SGCD, RPLP1, IGFBP7, RPS17, SIGLEC8, MTM1, NPEPL1, MECP2, CDA, RET, NADK, BPNT2, EGFR, CYP2F1, ZNF432,
ATP5F1A, CTIF, TMUB2, UBTD1, SNTG2, CAMSAP1, SLC12A6, TEX264, CXCR1, LARP4, BMP3, GIPC1, ATIC, SERPINA3, HMGCR, EIF1, ZNF7, SCAND2P, GLRX, NCALD, OSER1, IGF2-AS, ATN1, BRD3, SHC1,
TOM1L2, NDUFAF4, ZNF81, TMEM70, CEP43, LINC03124, CST4, MAPK8, ANKRD49, IDS, TNFSF11, ZNF821, GLCE, MRPL46, SLC25A5, GTF2A2, HS6ST1, LCMT2, CNNM2, ZFP64, RELN, ALDH1L1, ABCC2, LMAN2, PHF21A,
RAP1GAP, CYRIB, GAPDH, PSME3IP1, ATP5PB, NKX2-5, HBEGF, IST1, TTLL1, GDF15, ACBD4, DUSP14, AGFG1, WDTC1, MBD1, GALE, RASGRP1, AICDA, ANKRD34C, MYO9B, SEC31A, CYB5A, MAP2K2, NR0B1, MGAT1,
RANBP10, PLAC4, MRPL33, FPGT, TEP1, FBXO21, IMP3, SGCB, ZNF862, RAD51B, TUT1, PAMR1, PLEKHG3, MBD5, SOX15, ASIC2, NOTCH3, BCORL1, MAPKAPK5-AS1, SLC6A20, RASAL2, CDC42BPB, BEST1, TRIM24, SLC67A1,
DNAJB4, TP63, RGS6, NIPA2, RNASE2, PACC1, TPSAB1, OMG, KIF2A, ITPKA, FAM149B1, CBLL1, SLIT1, HOXB8, B3GALT5, GDF11, ART4, SYT12, TPT1P8, SCN8A, CEP63, TMEM8B, TMED7, DNASE1, PPIL6,
C11orf21, NKX2-8, PHAF1, ATP8A1, PSMA5, HERC4, SMAD5-AS1, ZNF205-AS1, SLC22A4, FZD6, GABARAPL2, GABPA, NMRK1, PAIP1, ZNF518A, CNNM1, BAIAP2L2, NAA80, TRIP11, LOC100129361, CST2, TBKBP1, CCT6B, RMI1, UNC93B1,
EMX1, ZFR, BBLN, ETV2, OXT, SNX11, ZNF177, MED12, HRH3, GOLGA7, ELOC, NDST1, PCSK5, CD40LG, AKAP17A, PCNP, SCG2, ABHD6, BMX, DTWD1, BAZ2A, GRM7, ITGAM, CAMLG, ASIP,
DLG4, CHMP1B, SULT1C2, TLN1, MED25, PRKAA2, LPCAT3, MAT1A, XPNPEP1, BMP8B, IGSF9B, EIF4G1, KCNC1, LAIR2, LOC100093698, MYO1B, TM2D3, EIF3A, GPR162, KCND1, MMP25, ANKRD13C-DT, WDR44, DNAL4, KDM4A,
HS2ST1, SEC22A, SRP14, CDC37, IFI44, ZNF358, RTCB, ERCC5, TRGV5, GUF1, TPSG1, NOP10, ELF4, IFNA6, TBCCD1, RIF1, FAM222B, COBLL1, ULBP2, NCF2, INVS, PDE4B, RPS15, HEMK1, PEX3,
PRKACG, PRSS12, IL18RAP, OR3A3, TBXT, LOC257152, LEPROTL1, GTF3C3, RRAGA, WDR25, PDE7B, ANKS1A, SLC12A4, AOC2, BRD7P3, SUPT6H, MST1L, SP110, IL9, UMOD, OFD1, ANGEL2, VPS53, CAPN10, MAN2A2

Down-regulated or lower (300):
ABCC9, ACAP2, ACP5, ADRA2B, ADRB2, ALDOC, AMBRA1, ANAPC15, ANKS1B, AP4E1, AP5S1, APH1B, API5, ARHGAP1, ARHGAP33, ARL2, ARNT, ATF6B, ATOSB, ATP1B1, AUNIP, BCL2, BMPR1B, BORA, BRCA2,
BTN1A1, BUB1, BUD31, C11ORF48, C1orf174, CA5BP1, CAV3, CBX5, CCDC86, CCT2, CD177, CD2BP2, CDC23, CDC27, CDCA8, CDH20, CDH6, CDHR5, CDK2, CDON, CELA3A, CELA3B, CENPI, CEP164, CEP55,
CHRNA4, CLTA, CLUL1, CNOT2, COQ8A, CPNE7, CRCP, CRHR2, CRY2, CRYBB2P1, CRYGA, CT62, CTF1, CTLA4, CTRB2, CTRC, CTSD, CX3CR1, CXXC4, CYLC1, CYLC2, CYP3A43, DCAF1, DCLK2, DEXI,
DGKB, DHFR, DIS3, DKFZP434A062, DNAJC11, DOCK5, DOK3, DUOX1, DUSP21, E2F1, ECEL1, EDA2R, EDRF1, EMSY, ENDOU, ERCC6L, EVPL, EXOSC2, F12, F2RL3, FAHD2A, FANCG, FGF23, FIP1L1, FYCO1,
FZR1, GFER, GJC2, GP9, GPR135, GPRC5B, GPT, GTF2F1, GUCA1B, HAAO, HAND2, HAUS5, HCFC1, HGC6.3, HNRNPUL2, HOXC5, HRH1, HSP90AB1, HTR6, IFNA7, IFT38, IGHG1, IGKV1D-8, IL16, IPO8,
ITFG2, KCNJ6, KIAA1654, KIAA1661, KIF18B, KIF26B, KIF4A, KIF5C, KLK13, KLRD1, KMT2D, KNOP1, KRT8, KRT83, KRT84, KRT85, LCAT, LCT, LHX6, LINC01711, LOC100128640, LOC100505650, LUC7L, MAP3K7, MAPK8IP1,
MATN1, MAU2, MAZ, MCM2, MCM3, MED14, METTL17, MLANA, MLEC, MMP17, MPL, MPP2, MPPED2, MRPL20, MRPS34, MSRB1, MTHFR, MTSS2, MUS81, NAPG, NCAPH2, NCLN, NCS1, NEK2, NF2,
NHERF2, NHLH2, NLE1, NR2F6, NRG1, NRIP2, NSMCE4A, NUFIP1, NUP205, NUP50, OCLM, OR7A17, OR7E24, OTOR, OTUD7B, OXCT2, PAAF1, PARD6B, PARPBP, PCDHA10, PDK2, PGM1, PGM5, PIDD1, PKMYT1,
PLCL2, PLEKHA5, PLEKHH3, PLK4, PNLIPRP1, POLR3K, POU6F1, PPFIBP1, PPP1R10, PPP1R37, PRAMEF10, PREX2, PRMT7, PROZ, PTGDR, PTGER3, PTPN1, RAP2B, RBBP9, RBFOX2, RBM39, RBM5, RBMXL2, RECQL5, RING1,
RNF2, RNF40, RPS14, RUBCN, S100A5, SEMG2, SETD2, SIRPB1, SLC16A8, SLC22A6, SLC26A1, SLC35B1, SLC35E1, SLC9A3, SMIM14, SMIM2, SNRNP70, SOS2, SOX13, SOX30, SPAG9, SPG7, SPRR2C, SPTBN2, STK11,
STOML2, SUZ12, SYT2, TARS2, TAS2R13, TAS2R14, TBC1D30, TBX2, TEX13A, TFAP2C, TGS1, TK1, TMPRSS5, TNMD, TNP1, TNPO3, TOP3A, TOP3B, TOPBP1, TP53TG5, TRAIP, TREH, TRMT61A, TSPO2, TSSK1B,
TTC28, TYMS, UBE2O, UCHL5, UNC5C, USP27X, VANGL1, VEGFB, VSTM4, WDR18, WDR76, WNT8B, XYLB, ZCCHC10, ZDHHC6, ZGPAT, ZMIZ1, ZNF221, ZNF239, ZNF335, ZNF419, ZNF426, ZNF783, ZNF814, ZWINT
